Organism: Homo sapiens
Source: Enrichr library Gene Perturbations from GEO
Set type: genes differentially expressed after knockdown, knockout, mutation or overexpression of the named gene
Resource: http://www.ncbi.nlm.nih.gov/geo/

Up-regulated or higher (302):
CCNI, GAPDH, CD24, MANF, HIF1A, KRT17, SEC61B, PARK7, LIPA, TMEM123, TAX1BP3, MT1F, S100A16, CLIC1, PTGES3, PERP, PSMB10, TMEM87A, S100A6, PSMA3, SET, RPL19, HEBP2, ATF4, PSMB1,
CDH3, HSPA8, COX7B, GBP1, CALM1, RNU6-15P, BCAR3, MAP7D1, RHOBTB3, ZDHHC7, COX7C, POTEF, SPARC, HDDC2, CAB39, ID3, SPINT2, ZFP36L1, LASP1, HBEGF, SHISA5, PSMD2, LDLR, ARPC1A, TMSB4X,
ANXA3, ATP5PB, IER3, CDH1, PRDX5, COX4I1, NUCKS1, CDK2AP1, NOL12, YWHAZ, IGFBP6, TPM2, HSP90B1, CAV2, MYH9, ANXA1, UGCG, PPP1CC, DUSP3, CXCL8, SLC38A1, IL1B, SLC39A1, SOD1, COMMD6,
PMPCB, GARS1, DDIT4, TGFB2, ATP1B1, TPI1, SNRPG, PLOD3, CD81, ST13, PON2, HSPB1, NPM3, AVPI1, TRAM1, RPN1, PTPN11, MYL6, CIRBP, SLC75A1, YWHAG, EIF3K, MDH2, SLC7A5, RPL35,
IL13RA1, RALA, KYNU, TM9SF2, TRIP13, RAB22A, SLC16A3, TSPAN3, SUMO3, PRKCH, ANKIB1, PPT1, PLS3, GLG1, PRDX1, LAMTOR4, PTGES, ANXA2P2, NDUFAB1, CLEC2D, FAM177A1, DDX1, PTGS2, SLIRP, YBX1,
EPRS1, DNAJB11, TMBIM6, IL6, FAU, P3H2, PSMB6, RPS11, COPZ1, CALM2, C1QBP, ATP6AP2, PALLD, BOLA3, CXCL2, GUK1, CLDN1, RBIS, CLDND1, HMGN1, CDK6, RPS5, NONO, JUND, PTBP3,
TMED7, FTL, GDI2, CDH2, EIF4G2, GSTP1, QDPR, ATP5F1C, ETS2, PFN1, NDUFB9, RCN2, AIMP2, TARS1, ACTG1, COL1A1, ATP5ME, CCL20, RPL36AL, RND3, MRPL33, RHOA, SNAR-A1, DSTN, THBS1,
ATP5PO, VBP1, MAPK6, NABP1, PHLDA1, XBP1, RPL37A, TNFSF18, TENM3, LAMC1, HTATIP2, GHITM, TOMM20, KDELR2, UQCRHL, IL24, SDCBP, RRAS2, LSM7, VPS29, REEP5, VCL, MAPRE1, DLD, IL10RB,
SEC61G, FNDC3B, FNBP1, PAM, CDC26, PSMC5, TMCO1, TUFT1, CTXN1, TMED2, CNN3, TSPAN9, PTPRF, FH, CFL1, EMP1, PHPT1, NUP37, MYL12A, EIF1, SLC31A2, NETO2, RPS28, DERL1, TFRC,
LPP, RPL30, RPLP2, DCBLD2, HSPB8, BIRC2, UAP1, PNPO, TRIM58, HDAC1, DKK1, FSCN1, EFEMP1, MORF4L1, DKK3, MYO1B, RPS3A, ATP5PF, STC2, SEL1L3, PSMA6, FAF2, NDUFB7, UBC, TACSTD2,
SOCS2, PDLIM1, B2M, RPS15, IL1A, ASNS, DDX21, MATN2, RPS21, PJA2, CEBPD, CDC23, KDELR1, TRIP6, PSMC2, WDR1, ACLY, AMY1C, ATOX1, RPS16, KRT80, STOM, LMNB2, PRCP, ADRB2,
SEC61A1, GLIPR1, TMA7, TOMM7, PPIAL4A, ACTN1, MPZL2, GTF3A, F3, SLC25A5, RANBP1, SLC20A1, RN7SL1, CXCL1, CPA4, FASN, RCN1, PGM1, TNFAIP1, IGFBP3, COX7A2, ATP6AP1, NAMPT, ACTB, PPP1R14B,
NARS1, ANAPC13

Down-regulated or lower (298):
ACP1, ADM, AGO2, AHCY, ALDH1A3, ALDH9A1, AMMECR1, ANP32B, ANXA2, AP1S1, AP2S1, APEX1, APP, ARHGAP21, ARL2, ARMC10, ATAD2, ATL3, ATP5F1B, ATP5F1EP2, ATP5MF, ATP6V1A, ATP6V1B2, ATP6V1E1, AURKA,
AURKB, BAG3, BMI1, BTBD2, BTG1, BTG3, BUD31, CALM3, CAP1, CARM1, CAV1, CCDC14, CCDC9B, CCL2, CCNA2, CCNB2, CCND1, CCNF, CCT2, CDC20, CDC37, CDC50B, CDCA5, CDCA7, CDCA8,
CDKN3, CEBPB, CIAO2A, CKAP2L, CKLF, CKS2, CMC2, COL17A1, COPB2, COPS3, COPS7A, CPSF4, CRIM1, CSE1L, CST3, CSTF2, DAZAP2, DDX39A, DHRS7, DLL1, DNAJA1, DNAJB1, DNAJC7, DNMT1, DPYSL2,
DUSP12, DYNC1LI2, EDN1, EIF2A, EIF3B, EIF3D, EIF3E, EIF4H, EMD, ENY2, ETFA, EXOSC3, EZR, F2R, FADD, FARSB, FBXO33, FEN1, FN3KRP, FRMD6, GADD45A, GINS2, GNG10, GNPDA1, GSK3B,
GSTO1, GTF2E2, GUCD1, H2AZ1, H4C3, HMGB2, HNRNPA0, HNRNPR, HPRT1, HSP90AB1, HSPA1A, HSPA1B, HSPH1, IER5, IL18, IMP3, IMPDH2, IRAK1, JTB, KHSRP, KIF20A, KPNA4, KPNB1, KRT6A, LAIR1,
LCN2, LGALS1, LIMA1, LITAF, LRRC74BNL, LSM2, LSM3, LSM4, LTO1, LYN, MAD2L2, MAL2, MALSU1, MAPK13, MARCKS, MBNL1, MCM2, MCM3, MCM4, MCM5, MCM6, MCM7, MED6, MELK, METAP2,
MT1A, MT1E, MT1X, MT2A, MYL12B, NCOA7, NDUFS5, NEDD8, NFKBIA, NOP53, NPC2, NUDC, ODC1, OGA, PABPC4, PCBP2, PCLAF, PDCD7, PET100, PITHD1, PLRG1, PMS2P4, POLE3, POLR2A, POLR2F,
PPA1, PPIC, PPP1R2, PPP2R5E, PPP6C, PRC1, PRICKLE4, PRPS1, PSMB2, PSME4, PSMG2, PTTG1, PTTG3P, RAC2, RAN, RANGAP1, RARS1, RBM22, RBM25, RCC2, RFC4, RMI2, RPA2, RPA3, RPL10A,
RPL12, RPL13A, RPL13AP20, RPL13AP3, RPL13AP5, RPL24, RPL27, RPL3, RPL35A, RPL38, RPL39, RPL41, RPLP1, RPP21, RPS14, RPS17, RPS20, RPS25, RPS27, RPS27A, RPS3, RPS4X, RPS4Y1, RPS8, RPS9,
RPSA, RRM1, RRM2, RTN4, S100A10, SACK1D, SCRN1, SEC11A, SFN, SKP2, SLC25A3, SLC7A5P2, SMS, SNHG1, SNHG6, SNHG7, SNRPA1, SNRPB, SNX3, SPATS2L, SQLE, SQSTM1, SRP9, SRRT, SRSF5,
SSU72, STX3, TAF15, TAGLN2, TCEAL4, TFAM, THAP11, THAP12, TIMCC, TK1, TM4SF1, TMEM109, TMEM126A, TMEM14C, TMEM258, TMEM60, TNPO2, TOMM34, TOMM70, TOP2A, TPT1, TPX2, TRMT112, TRMT5, TRRAP,
TSPO, TXN, TXNIP, TYMS, UBB, UHRF1, UPF3B, UPP1, UQCRFS1, URM1, VDAC1, VIM, VMA21, VMP1, WDR45B, XPNPEP3, YWHAH, ZFAND5, ZMPSTE24, ZNF395, ZNF876P, ZNHIT1, ZNHIT3

Set: ZMPSTE24 KD human GSE41799 sample 3020
Study: GSE41799
